Organism: Homo sapiens
Source: Harmonizome dataset LINCS L1000 CMAP Signatures of Differentially Expressed Genes for Small Molecules
Set type: small molecule perturbation
Association: gene-small molecule associations by differential expression of gene following small molecule perturbation
Measurement: gene expression by L1000 assay

Increased expression (129):
BGN, KLF5, IGBP1, SAMD4A, ETS2, CD55, MET, CDK19, TSPO, ZBTB18, DUSP6, MARCKS, NKX2-2, NSG1, TSPAN4, ACTA2, MACF1, CTSK, NET1, MAN2C1, ZNF277, CHI3L1, NR1H2, HMGA2, F5,
TOX, ATP9A, FBN1, PTX3, TM4SF1, ZDHHC11, PABPC4, TPM1, IRS1, LOC100272216, HNMT, NPM1, CCL13, RPS6KA5, KRT19, ADD3, NELL2, 1060P11.3, B4GALT1, IRS2, GAS6, MAP7, FST, IGHD, NPDC1,
MYOF, TAPBPL, ALCAM, ISOC1, FOXN3, HSP90B1, SNHG32, TSPAN8, HBEGF, LGALS3, MFAP5, CCND1, VCAN, MUC5B, COL8A2, FERMT1, NT5E, COLEC12, INHBA, RBCK1, NOP53, ASAP2, DMAC2L, SVIL, SQSTM1,
AHNAK2, KDSR, CCNB1IP1, RPL36, MCTP1, PLXNB2, ATP5MC2, DDAH1, OXA1L, PTP4A1, TMEM158, IMPDH2, MANSC1, CDH11, PGLS, DKK3, STX1A, SDC4, SYNJ2, PLSCR3, TCEAL4, PDLIM5, MAFF, TOMM20, PERP,
SFRP1, CRELD2, SELENOP, GALC, ERAP1, CCN2, PER2, TTC3, AREG, OPTN, PHF3, CDC50B, PSD3, DARS1, GPRC5A, PPA1, PDLIM1, DDX21, FAR2, PLCB4, ITGA6, SH3YL1, LTA4H, MXRA5, TYMP,
LETMD1, PEG3, GGA1, SMARCA2

Decreased expression (55):
ADI1, ALDOC, AQP3, BCHE, C7, CCND3, CD320, CDC25A, CHORDC1, CRYAB, CXCL5, CXCL6, CXCL8, DDIT4, DDX39A, DNAJB1, DSE, EIF5A, ENPEP, EPHA3, GALNT14, GCLM, GPRC5C, GSTA1, HMOX1,
HSPA1A, HSPB8, HSPH1, IL32, INSIG1, ITGAE, LCN2, LMO4, MAL, MLLT11, MMP7, NR2F2, OSBPL8, PDZK1, PFKFB3, PGAM1, PHGDH, PKM, PSMD11, PTGDS, RPS6KA1, SOSTDC1, STAT1, STK17A, TCTN1,
TGFBR2, TSPAN12, TUBG1, UCHL1, ZFP36L1

Set: BRD-K59317601_INK-128_A375_24_h_0.04_um
